# Sunitinib_HS-578T

Organism: Homo sapiens
Source: Harmonizome dataset Tahoe Therapeutics Tahoe 100M Perturbation Atlas
Set type: drug perturbation
Association: gene-drug perturbation associations by differential expression of gene following drug perturbation
Measurement: gene expression by RNA-seq

Sunitinib perturbation in HS-578T cell line (Tahoe Therapeutics)

Increased expression (100):
FN1, COL6A3, HSPA5, STC1, MYH9, TRIO, TM4SF1, FBN1, IGFBP3, SOD2, COL1A1, UBC, COL5A1, APP, ERRFI1, ITGA5, ITGA2, HIVEP2, CLIC4, MTSS1, CXCL8, SPTBN1, ATP13A3, ST3GAL1, LTBP1,
SLC39A14, SLC5A3, ECT2, KCNMA1, EXT1, CALR, P4HA2, SMAD3, KDM3A, COL7A1, UBR4, TRAM2, RND3, FNDC3B, LHFPL2, HDLBP, GNAI3, HAS2, AP3B1, ICAM1, PJA2, SPAG9, DPYSL3, STAT1, PICALM,
TMEM263, NAMPT, MAPK8, CLTC, RHEB, ANXA1, MYO9B, FAM20C, COL4A1, DIP2C, SAFB2, KDM7A, CNNM2, CTNND1, CMIP, SPSB1, RB1CC1, RASA3, SEC31A, SDC4, HYCC1, POLR2A, BZW1, MAP3K5, ANLN,
EIF4A2, H1-0, VMP1, UBR5, IPO7, NAV2, TMEM39A, CALU, DUSP6, MYSM1, ITGB3, CNOT12, MCL1, CCDC9, PTPRJ, SIPA1L3, IQGAP1, SBNO1, HIPK1, PDIA4, DDB1, IL6, ELL2, SEC61A1, GRB10

Decreased expression (100):
VIM, MT2A, SPARC, NDRG1, TMSB10, RPS6, FTL, RPS8, GAPDH, RPS19, LGALS1, RPS3, B2M, RPL35A, PABPC1, RPL23, ALCAM, HSP90AA1, ZBTB20, RPS12, RPL11, RPL19, PTMA, RPLP1, RPL36,
DSTN, RPL37A, RPL12, TPM4, ENO1, RPL28, UQCRB, CYB5R3, RPL26, PFN1, TIMP3, RACK1, RPS14, MARCKS, RPL5, YBX1, RPL17-C18orf32, RPL8, RPLP0, RPL7, PSMA7, TPM2, RPL18, S100A9, HLA-B,
RPL31, RPL9, RPS16, HMGA1, IGFBP7, RPS17, EIF1, RPL30, CADM1, HLA-A, SH3BGRL3, IFITM3, RPL34, EEF1D, RPL13A, RPS25, RPL32, S100A6, DLG1, RPL37, EIF2S2, GNAS, UGCG, ARHGAP29, TPI1,
SCD, CST3, MAP1B, ACTG1, RPS5, ITGA11, RPLP2, ASPH, RPS11, DCBLD2, EGFR, MTDH, TGFBI, TPM1, EEF1G, RPS13, NALF1, COX4I1, STC2, EDIL3, RTN4, RPS20, UBA52, EEF2, RPL35
